Organism: Homo sapiens
Source: Enrichr library Sciplex Drug Perturbation Signatures 2025
Set type: genes differentially expressed after treatment with a drug or compound
Resource: https://jaspar.elixir.no/

Up-regulated or higher (499):
ABCA3, ABCC1, ABCC5, ABCD3, ABHD18, ABI2, ACBD3, ACOT7, ACVR1, ADAMTS6, ADGRE2, AGAP1, AGFG1, AGK, AK1, ALG8, ANAPC16, ANAPC7, ANKRD11, ANKRD13A, ANKRD28, AP2B1, APPBP2, APRT, ARHGAP11B,
ARID2, ARIH1, ARL6IP6, ARPC2, ASAP1, ASH1L, ATL3, ATP2B4, ATP5MC1, ATRX, ATXN2L, BAZ2A, BBLN, BCAT1, BCR, BLVRB, BMP2K, BMPR2, BPTF, BRD9, BRIP1, BRWD3, BTRC, BZW2, CAMKMT,
CAPZA1, CCDC12, CCDC142, CD70, CDC42BPA, CDK17, CDK6, CELF1, CENPP, CEP290, CEP57, CEP85, CFDP1, CHAF1A, CHD1, CHD6, CHST11, CLEC16A, CLPX, CMPK1, CMSS1, CNOT4, CNST, COA1, COL18A1,
COMT, COX4I1, COX5B, CR1L, CREB3L2, CRK, CRTAC1, CSDE1, CTSD, CUX1, CYRIB, DCAF7, DCP2, DDB1, DDX10, DENND1B, DENND4A, DGCR8, DHRS3, DIP2A, DMXL1, DNAAF5, DNAJC6, DNM2, DOCK9,
DPF3, DSCAM, DSPP, DSTYK, DYM, DYRK1A, EEF1D, EEF2, EEF2K, EGF, EHMT1, EIF4B, EIF4ENIF1, ELF2, ELP4, EMSY, EP300, EPB41, EPB41L5, EPS15, ERBIN, ERC1, ETF1, EVI5, EXOC2,
FAM117A, FAM171A1, FAM222B, FAM53C, FAM91A1, FASTKD1, FAT1, FBXL20, FBXO22, FCHSD2, FLNA, FNIP2, FRYL, FUT8, FXYD5, FYCO1, GAB2, GALNT6, GATAD1, GATAD2A, GCLC, GCN1, GDNF, GLG1, GLUL,
GMPR, GNAQ, GNPTAB, GPATCH2L, GPC3, GPRC5A, GRB2, HBA2, HBE1, HBG1, HCFC1, HDAC1, HDAC8, HECTD4, HELZ, HEPH, HERC4, HMBS, HNRNPF, HS2ST1, HSPD1, HTATSF1, IARS1, IGBP1, ILF3,
INPP4B, IPO9, ISG20L2, IST1, ITGAE, ITGB1, IWS1, KAT6B, KBTBD2, KCNQ5, KDM3A, KDM4B, KHDC4, KHDRBS1, KIF13A, KIF21A, KLHDC10, KLHL22, KLHL23, KMT2C, KMT2E, LAMP2, LARP1, LASP1, LCOR,
LDLRAD3, LIN9, LMBR1, LMNA, LNPEP, LOXL2, LPGAT1, LRPPRC, LRRC40, LRRFIP2, LSM12, LTBP1, LUC7L, MACO1, MACROH2A1, MAP3K20, MAP4K3, MAPK1, MAPKAPK2, MARCHF7, MARK2, MAST2, MBNL1, MBOAT1, MCEE,
MCU, MED13L, MEF2A, MEIOB, MFHAS1, MGST3, MIER1, MLLT10, MMAB, MOB1A, MOB3B, MON2, MPV17, MRPS25, MSI2, MTMR14, MYO18A, MYO18B, MYO19, MZT2A, NADK, NCBP2, NCLN, NDUFS8, NDUFV3,
NEU3, NF1, NHP2, NIBAN2, NKTR, NR1H2, NSD3, NUMB, NUP153, NUP54, NVL, OFD1, OGA, OGT, OSBPL5, OSBPL6, OSBPL8, PACS1, PATJ, PCGF5, PDAP1, PDE3B, PDIA6, PDPR, PDS5B,
PGPEP1, PHF21A, PHKB, PHRF1, PIAS2, PIEZO1, PIGU, PIK3CA, PIKFYVE, PIP5K1A, PIP5K1B, PITPNA, PJA2, PKN2, PLCL1, PLEKHA5, POU2F1, PPM1B, PPM1H, PPP1R12B, PPP1R8, PPP1R9B, PPP3CB, PPP3CC, PPP6R2,
PPTC7, PRAME, PRIM2, PRKAA1, PRKAR2A, PRKCA, PRKCB, PRKCI, PRKX, PRP4K, PRPSAP1, PRR11, PRRC2B, PRRC2C, PSMB7, PTCD3, PTER, PTMA, PTPRA, PTPRC, PTPRJ, R3HDM1, RAB10, RACGAP1, RDX,
RELN, RERG, RFC3, RHAG, RINT1, RNF10, RNF13, RNF130, RNF138, RNF213, RNF216, ROBO2, RPAP2, RPL11, RPL12, RPL13A, RPL14, RPL18, RPL19, RPL27A, RPL31, RPL32, RPL37A, RPL4, RPL8,
RPLP1, RPLP2, RPN1, RPRD2, RPS11, RPS12, RPS14, RPS19, RPS27A, RPS5, RPS6KC1, RRP7A, RRP9, RSF1, RSL24D1, RSRP1, RTN4, RUNX1, SATB2, SCAF8, SCAP, SCFD2, SCG3, SEC24C, SERBP1,
SERTAD2, SETD2, SETDB1, SF3B3, SGMS1, SH3BP5, SHTN1, SIMC1, SIPA1L3, SLAIN2, SLC25A12, SLC25A15, SLC25A3, SLC27A2, SLC2A13, SLC30A9, SLC33A1, SLC39A11, SLC7A11, SLF2, SMARCC2, SMC4, SMC6, SMIM44, SMURF1,
SNX29, SNX9, SORCS1, SORT1, SRPK1, SRPK2, SRSF4, SSBP2, SSBP3, ST3GAL2, STAT1, STAU1, STEAP1B, STK17A, STMN1, STON2, STXBP4, SYCP2, TAB2, TANC2, TANGO6, TAOK1, TAX1BP1, TCF12, TCF3,
TCF7L2, TENM1, TEX261, TMEM131, TMEM245, TNKS2, TOMM20, TOP1, TPGS2, TPT1, TRIM27, TRIM37, TRIP12, TRPS1, TSLIG1, TTL, TUBGCP4, TUSC3, TUT4, TXNDC11, UBAP2, UBE2D2, UBE2G2, UBE2R2, UBE2Z,
UBE3C, UBR1, UBR3, UBR5, UHMK1, UIMC1, URB1, USP14, USP25, USP3, USP32, USP34, USP37, USP40, USP48, USP54, VAPA, VAPB, VPS13D, VPS72, VTI1A, VWA8, VWDE, WASF2, WDFY3,
WDSUB1, WWOX, XKR3, XPO6, ZCCHC7, ZDHHC14, ZDHHC17, ZFYVE28, ZMYM5, ZMYND8, ZNF217, ZNF280D, ZNF33A, ZNF346, ZNF592, ZNF609, ZNF638, ZNF644, ZNF652, ZNF654, ZRANB2, ZSCAN9, ZYG11B, ZZZ3

Down-regulated or lower (497):
MAP3K5 CDKAL1 VCL NCOA3 RBBP8 HSPA5 ATP2B1 LIMS1 CTSH NAA35 STK40 NIBAN1 CPED1 MARCHF3 POTEF WDR45 CKB SLC39A10 EIF3I PCM1 YWHAZ HIVEP1 GALNT15 COTL1 DHCR24
CHCHD3 SLA2 SACK1A RAB7A SCAF11 LRPAP1 TGFBR3 ILRUN TMC6 SOS1 NOL4L YEATS2 NPLOC4 LAPTM4B SUZ12 RBM33 GPHN RETREG3 JAK1 CCT4 FNDC3B TPCN1 BCAP29 UBR2 RAB3GAP2
TBCE VMP1 PICALM TTC17 ZC3H7B PDE11A LRG1 WDFY2 TOP3A PFKL TTC7B VPS13A DOK3 CFAP299 YES1 ZMYM2 HNRNPR ZCCHC10 P4HB CHAF1B NEBL NCOA6 ARHGAP6 GFOD1 RAB40C
TUBB CBFB REEP3 BICRAL BCL7C NGLY1 EGFL7 SLC7A5 GNPAT PPP2R5A THEM4 HOMER1 TNFRSF10B STT3B EIF2B3 DCHS2 CRLF3 NUP93 RBM15 UBN2 CEP85L CENPF UBC YARS1 ARL15
HBG2 CHKA MAEA STAG2 DLG5 CBL PRKAR1B ABCF2 COP1 SLC38A1 SBF2 ZSWIM6 SAR1B CHD4 KPNB1 PHC3 TBL1X ABCB8 DIAPH1 BLTP3A TRAP1 SPAST PACSIN2 MRTFA MAP4K4
TRIP11 ZBTB38 CEP192 CAPN2 OGDH UFD1 KIF20B LDHA IMMP2L ARHGAP21 ERCC8 MYO1D XRCC5 ZNF148 ATP11A SMG5 PRKACB ZC3H12C ABHD5 ABL1 LPIN1 ANTXR2 DCTN4 GABRE SSR4
CADM2 TAF4B MINDY2 CNOT10 GTPBP4 IMMT DCAF6 BCLAF1 TRAK1 KDM6A PDCD11 RFX2 SAMSN1 KIF14 COLGALT1 MFSD11 CTDSPL2 SCD XPO1 NUP205 MPHOSPH9 MYCBP2 RREB1 CSNK1G2 COASY
ACSS2 ZFAND6 RICTOR TRIM14 AUH LYRM7 TPX2 TOP2A ACSM3 STAT5B RNASE1 TFR2 TMEM273 MFGE8 PFDN2 NIPAL3 WDPCP LSM14A CMIP TMPO PCCA NLRP1 NOLC1 POLR1A USP12
CCDC66 VPS8 NDUFS4 DGCR2 CSNK2A2 TENT2 PIBF1 EIF4G3 PPP2R2A INO80 KLHL20 SMAD3 EIF3H PRKAR2B CDK19 ADGRV1 MEIS2 SETD5 MCM9 RANBP9 RHBDD2 TFPI IER2 NUSAP1 BAZ2B
LTN1 ITFG2 FAM193A FKBP5 PRKCSH ADNP TRAF3 MELK KDM1A GSR RB1 SMYD2 REPS1 ZNF621 HOOK3 CHD9 PSTPIP2 OLA1 GPC5 TNRC18 PPP1R12A SCN9A DYNC1H1 MKLN1 MTHFD1L
KHDC1 FAU EIF4G2 RHEB CD164 SLC6A6 CARM1 TNKS FDPS FDFT1 PRMT3 PTGES2 METTL16 CTNNA1 RAB6A AGO1 ZFX MARK3 UCK2 BLTP2 NFX1 MYLIP FKBP8 KAZN KRT8
COPA SLC3A2 SLC25A21 TUBB4B MTDH RYR1 SEMA4B PPIP5K1 NLK KIAA0232 SHLD2 NUP58 TOPBP1 SF3A3 ODF2 ARID1A FBXO42 PPIB BCL2L13 QTMAN DKC1 ZC3H13 MBD5 ZNF627 CDCA2
EIF2S1 SCARB1 LRP12 NSD1 PANK3 PUM3 DIAPH3 ZC3H15 IFNAR1 SUPT3H RFWD3 SLC71A2 PLCD1 GART PPM1F FARS2 RNF168 FER IFT25 SECISBP2 ING3 NCOA2 GFPT1 CNTNAP2 PRCP
KDM5B SEC11A WWC2 CFLAR NUCKS1 RAB11FIP1 CDC14A ERCC6L2 RPS6KA3 TXNRD1 ATP2A2 NAP1L1 MAZ EXOSC6 EEA1 TNPO2 NBAS EIF4G1 FAM178B RASA2 S100PBP NALF1 HLCS HDGFL2 IQGAP2
AARS1 RPS8 TAF15 ATP6V1H GGA3 ELOF1 ALDH1A2 TFCP2 TIAM2 SCAND3 RHOBTB3 RBM23 P2RX1 HIBADH ASL CCDC57 NUP210 SUPT6H BACH2 PAFAH1B1 IGF2BP2 CSPP1 SPG11 RAB1A SIN3A
MORF4L2 ETV6 HSP90AA1 HP1BP3 AHDC1 GTF2H1 MED13 SERINC3 EIF3M UBE4B PARK7 ADAMTS3 B3GALNT2 MEF2C RNF19A MADD CARD8 RPS6KA5 SELENOI CCDC88C SKIC3 ROCK2 MYDGF ADAM17 MFN2
ATXN3 PPP2R2D DNAJC10 ASPH MKI67 CMC4 MYO6 ALPK1 ST6GAL1 KANSL1 STXBP5 CASS4 SERF2 POLK ZNF562 THAP4 GFOD2 RPS7 PSME3IP1 TP53BP1 SEC22A NEK7 CORO2A WRN PA2G4
FLT1 UBE4A EIF2S3 RAD9A CMTM4 ZNF207 DDOST DLG1 RUSC2 NPC1 HMGCS1 DNAJC7 PBRM1 PSMA1 SMYD3 ABCC4 SND1 ACTN4 HNRNPU TNIK MRE11 RNF169 NEDD4L SERPINB6 TSC22D2
FBXL13 SOX5 NMU ARRDC3 NR6A1 ZNF496 RERE GDA ACSL3 CBFA2T3 LCORL KNL1 TBC1D14 RCOR1 YTHDC2 ITGB5 AVL9 CALR SLC2A3 LMO2 ZFPM2 FAM13B IPO7 NUCB2 ATG10
PMEPA1 DYNC2I1 CCDC14 FAM13A TBL1XR1 ATP6V1E1 DUSP16 BAZ1A STIM2 SLC38A10 HSP90B1 MPZL1 SFMBT2 TRIM24 STARD4 NOL9 BTBD1 ANKRD26 LDLR MTO1 SREBF2 VPS54

Gene list: K562 ALTRETAMINE 1ΜM 24H
